Set: BRD-K84709232_Caffeic acid phenethyl ester_HA1E_6.0_h_10.0_um
Species: Homo sapiens
Database: Harmonizome dataset LINCS L1000 CMAP Signatures of Differentially Expressed Genes for Small Molecules
Set type: small molecule perturbation
Association: gene-small molecule associations by differential expression of gene following small molecule perturbation
Measurement: gene expression by L1000 assay

Increased expression (63):
- IRS2 (insulin receptor substrate 2)
- S100A9 (S100 calcium binding protein A9)
- HK2 (hexokinase 2)
- ABCB6 (ATP binding cassette subfamily B member 6 (LAN blood group))
- PTGER4 (prostaglandin E receptor 4)
- IGLJ3 (immunoglobulin lambda joining 3)
- RNASE4 (ribonuclease A family member 4)
- ADM (adrenomedullin)
- C3 (complement C3)
- LIMCH1 (LIM and calponin homology domains 1)
- PLAGL1 (PLAG1 like zinc finger 1)
- PDIA3 (protein disulfide isomerase family A member 3)
- COXFA4L2 (cytochrome c oxidase hypoxia associated subunit FA4L2)
- PLPP3 (phospholipid phosphatase 3)
- NUPR1 (nuclear protein 1, transcriptional regulator)
- COX7A1 (cytochrome c oxidase subunit 7A1)
- IGKV1-5 (immunoglobulin kappa variable 1-5)
- SLC7A5 (solute carrier family 7 member 5)
- BNIP3 (BCL2 interacting protein 3)
- CRISP3 (cysteine rich secretory protein 3)
- HSPA6 (heat shock protein family A (Hsp70) member 6)
- IGLL3P (immunoglobulin lambda like polypeptide 3, pseudogene)
- FTH1 (ferritin heavy chain 1)
- PPP1R3C (protein phosphatase 1 regulatory subunit 3C)
- SPRY1 (sprouty RTK signaling antagonist 1)
- IGLV2-23 (immunoglobulin lambda variable 2-23)
- CD163 (CD163 molecule)
- DDIT3 (DNA damage inducible transcript 3)
- SLC16A3 (solute carrier family 16 member 3)
- COL15A1 (collagen type XV alpha 1 chain)
- LGALS8 (galectin 8)
- DUSP6 (dual specificity phosphatase 6)
- CYBB (cytochrome b-245 beta chain)
- S100A8 (S100 calcium binding protein A8)
- IGL (immunoglobulin lambda locus)
- CKB (creatine kinase B)
- RGCC (regulator of cell cycle)
- TRIM2 (tripartite motif containing 2)
- HERPUD1 (homocysteine inducible ER protein with ubiquitin like domain 1)
- KCNK3 (potassium two pore domain channel subfamily K member 3)
- IGKC (immunoglobulin kappa constant)
- HMOX1 (heme oxygenase 1)
- DDIT4 (DNA damage inducible transcript 4)
- TNFSF10 (TNF superfamily member 10)
- GCLC (glutamate-cysteine ligase catalytic subunit)
- CCND2 (cyclin D2)
- ACKR3 (atypical chemokine receptor 3)
- JCHAIN (joining chain of multimeric IgA and IgM)
- WFDC1 (WAP four-disulfide core domain 1)
- SLC2A3 (solute carrier family 2 member 3)
- IGKV4-1 (immunoglobulin kappa variable 4-1)
- CD24 (CD24 molecule)
- H1-2 (H1.2 linker histone, cluster member)
- SERPING1 (serpin family G member 1)
- IGFBP2 (insulin like growth factor binding protein 2)
- VEGFA (vascular endothelial growth factor A)
- HLA-DQA1 (major histocompatibility complex, class II, DQ alpha 1)
- C1QB (complement C1q B chain)
- SLC6A8 (solute carrier family 6 member 8)
- HILPDA (hypoxia inducible lipid droplet associated)
- 1060P11.3
- DNAJB9 (DnaJ heat shock protein family (Hsp40) member B9)
- CLEC2B (C-type lectin domain family 2 member B)

Decreased expression (37):
ADD3 ADH5 ALCAM AURKA CCNF CDC20 CDC25B CDKN3 CENPA CHL1 CKS2 DLC1 DLGAP5 DMTF1 F2RL1 HLTF HMMR KNG1 KPNA2 LAMP5 MBNL2 MRPS33 PAN2 PBK PLCB1
PLK1 PPP3CA RPS11 SMAD3 SORL1 SOX4 SPARC SYT1 TSPAN8 UBE2C UBE2S ZBTB20
